Gene list: MGS1424 Murine myoblast emerin null v WT GSE31714
Species: Mus musculus
Database: Enrichr library SysMyo Muscle Gene Sets
Study: GSE31714
Set type: genes differentially expressed in disease samples or models against controls
Resource: http://sys-myo.rhcloud.com/

Down-regulated or lower (172):
Acvr1, Adam10, Adamtsl3, Adgre5, Ahcyl1, Ampd3, Ank, Anxa3, App, Aqp5, Arf1, Arhgap5, Arl6ip5, Arpc4, Atic, Avpr1a, Axl, BC023829, Bid, Bnip2, Bsg, Cacnb2, Cadm4, Casp1, Ccng1,
Ccni, Cd9, Cdv3, Cebpa, Cirbp, Col1a2, Col8a1, Coxfa4, Crip1, Cst3, Cth, Cthrc1, Ctnnb1, Cxadr, Cxcl14, Cxcl9, Cyp1b1, Ddit4, Dlx4, Dlx4os, Dnajc21, Dtx3l, Efemp1, Eif4g1, Emd,
Epb41l3, Ephb6, Eps8, Errfi1, Ezr, F11r, F2rl1, Fgf7, Fhl1, Fmo1, Frmd5, Gas1, Gbp2b, Gchfr, Glipr1, Glo1, Glrx, Hsd17b12, Hsp90b1, Ifi202b, Ifi44, Igfbp7, Il12a, Irgm2, Itgb1,
Klra4, Kpna3, Lap3, Laptm4a, Lgals8, Lin7c, Lox, Lpcat3, Lpgat1, Man1c1, Map2k3, Mbnl2, Hgf, Mgst1, Milr1, Mmd, Mob1a, Msn, mt-Nd5, Mtpn, Myl12b, Myl9, Mylpf, Myof, Neb,
Nedd4, Nes, Nid2, Nudcd3, Ogfr, Otud4, Oxr1, P4ha3, Parp12, Pcgf5, Pde4b, Pdha1, Pdk4, Pi4k2b, Pik3r1, Pimreg, Pkia, Plagl1, Pmaip1, Ppp4c, Prkar1a, Cap1, Psmb9, Psmd7, Ptp4a2,
Ptprf, Ptprv, Pttg1, Tns1, Rab12, Rabac1, Rbbp4, Rbm45, Rfx7, Rnase4, Scd2, Sema3d, Serinc1, Serpinf1, Serping1, Gda, Slc29a1, Smc1a, Snx7, Sorcs2, Sqstm1, Srsf2, St3gal5, Stat2, Stmn2,
Tcfl5, Tcn2, Tfdp1, Tfpi, Thbs1, Thbs2, Timp3, Tiprl, Tmed7, Tmem87a, Tnnc2, Tpbg, Trbc2, Tvp23b, Twf1, Ubtd1, Ugcg, Usp22, Vasp, Wls, Xrn2, Zfhx4
